Sapanisertib_SW 1271
Homo sapiens, Harmonizome dataset Tahoe Therapeutics Tahoe 100M Perturbation Atlas

Sapanisertib perturbation in SW 1271 cell line (Tahoe Therapeutics)

Set type: drug perturbation
Association: gene-drug perturbation associations by differential expression of gene following drug perturbation
Measurement: gene expression by RNA-seq

Increased expression (100):
- FNDC3B (fibronectin type III domain containing 3B)
- ITGA2 (integrin subunit alpha 2)
- IGFBP3 (insulin like growth factor binding protein 3)
- CD44 (CD44 molecule (IN blood group))
- PALM2AKAP2 (PALM2 and AKAP2 fusion)
- PLOD2 (procollagen-lysine,2-oxoglutarate 5-dioxygenase 2)
- MACF1 (microtubule actin crosslinking factor 1)
- LDHA (lactate dehydrogenase A)
- ZSWIM6 (zinc finger SWIM-type containing 6)
- ANGPTL4 (angiopoietin like 4)
- FMNL2 (formin like 2)
- HMGA2 (high mobility group AT-hook 2)
- HIVEP2 (HIVEP zinc finger 2)
- SPOCK1 (SPARC (osteonectin), cwcv and kazal like domains proteoglycan 1)
- DST (dystonin)
- NT5E (5'-nucleotidase ecto)
- IMMP2L (inner mitochondrial membrane peptidase subunit 2)
- AGAP1 (ArfGAP with GTPase domain, ankyrin repeat and PH domain 1)
- VIM (vimentin)
- SMAD3 (SMAD family member 3)
- PITPNC1 (phosphatidylinositol transfer protein cytoplasmic 1)
- FLNB (filamin B)
- KCNMA1 (potassium calcium-activated channel subfamily M alpha 1)
- ATXN1 (ataxin 1)
- RAI14 (retinoic acid induced 14)
- NAV2 (neuron navigator 2)
- SH3KBP1 (SH3 domain containing kinase binding protein 1)
- AKAP12 (A-kinase anchoring protein 12)
- TANC2 (tetratricopeptide repeat, ankyrin repeat and coiled-coil containing 2)
- PRKCA (protein kinase C alpha)
- ZBTB20 (zinc finger and BTB domain containing 20)
- OSMR (oncostatin M receptor)
- ASPH (aspartate beta-hydroxylase)
- IRAK2 (interleukin 1 receptor associated kinase 2)
- SERPINE2 (serpin family E member 2)
- UACA (uveal autoantigen with coiled-coil domains and ankyrin repeats)
- ANO6 (anoctamin 6)
- TPT1 (tumor protein, translationally-controlled 1)
- PRSS23 (serine protease 23)
- PMEPA1 (prostate transmembrane protein, androgen induced 1)
- THSD4 (thrombospondin type 1 domain containing 4)
- PBX3 (PBX homeobox 3)
- MAP3K20 (mitogen-activated protein kinase kinase kinase 20)
- CDCP1 (CUB domain containing protein 1)
- ERC2 (ELKS/RAB6-interacting/CAST family member 2)
- BMPR2 (bone morphogenetic protein receptor type 2)
- AKAP13 (A-kinase anchoring protein 13)
- FTH1 (ferritin heavy chain 1)
- EEF2 (eukaryotic translation elongation factor 2)
- IGF2BP2 (insulin like growth factor 2 mRNA binding protein 2)
- TRIO (trio Rho guanine nucleotide exchange factor)
- DNER (delta/notch like EGF repeat containing)
- SKIL (SKI like proto-oncogene)
- VMP1 (vacuole membrane protein 1)
- SQSTM1 (sequestosome 1)
- NDRG1 (N-myc downstream regulated 1)
- PTK2 (protein tyrosine kinase 2)
- PHLDB2 (pleckstrin homology like domain family B member 2)
- EGFR (epidermal growth factor receptor)
- ELL2 (elongation factor for RNA polymerase II 2)
- SVIL (supervillin)
- HDAC9 (histone deacetylase 9)
- NEDD4 (NEDD4 E3 ubiquitin protein ligase)
- SLC38A2 (solute carrier family 38 member 2)
- PKM (pyruvate kinase M1/2)
- LPP (LIM domain containing preferred translocation partner in lipoma)
- NFKBIA (NFKB inhibitor alpha)
- PPFIBP1 (PPFIB scaffold protein 1)
- MBNL1 (muscleblind like splicing regulator 1)
- TIMP1 (TIMP metallopeptidase inhibitor 1)
- MCL1 (MCL1 apoptosis regulator, BCL2 family member)
- ITGB1 (integrin subunit beta 1)
- GOLGB1 (golgin B1)
- SEMA3C (semaphorin 3C)
- EXOC4 (exocyst complex component 4)
- IL1RAP (interleukin 1 receptor accessory protein)
- LRRFIP1 (LRR binding FLII interacting protein 1)
- BRIP1 (BRCA1 interacting DNA helicase 1)
- PODXL (podocalyxin like)
- SIPA1L3 (signal induced proliferation associated 1 like 3)
- ARHGEF28 (Rho guanine nucleotide exchange factor 28)
- MICAL2 (microtubule associated monooxygenase, calponin and LIM domain containing 2)
- RAD51B (RAD51 paralog B)
- MYO9B (myosin IXB)
- ATG7 (autophagy related 7)
- EXT1 (exostosin glycosyltransferase 1)
- MTHFD1L (methylenetetrahydrofolate dehydrogenase (NADP+ dependent) 1 like)
- PCED1B (PC-esterase domain containing 1B)
- ITGAV (integrin subunit alpha V)
- ABL2 (ABL proto-oncogene 2, non-receptor tyrosine kinase)
- DPYD (dihydropyrimidine dehydrogenase)
- BIRC3 (baculoviral IAP repeat containing 3)
- SYNJ2 (synaptojanin 2)
- PRR16 (proline rich 16)
- DLGAP4 (DLG associated protein 4)
- SEMA3A (semaphorin 3A)
- ITCH (itchy E3 ubiquitin protein ligase)
- MBNL2 (muscleblind like splicing regulator 2)
- LRBA (LPS responsive beige-like anchor protein)
- MAP4K4 (mitogen-activated protein kinase kinase kinase kinase 4)

Decreased expression (100):
GAPDH, TOP2A, TAF1D, NUCKS1, SMC4, NUP58, DEK, TPX2, PHIP, ANLN, SNX14, MKI67, POLR2A, HSP90AA1, MIS18BP1, SGO2, CKAP2, HNRNPA2B1, DIAPH3, NCAPD2, WAC, RBPJ, APOLD1, BUB1, HELZ,
LCORL, RBM39, TMEM123, SETD5, AKAP10, CENPF, ECT2, OGA, TAX1BP1, ATF7IP, SREK1, GNAS, BBX, CKAP5, NR1D2, KIF20B, NSD2, USP3, TTK, AHCTF1, HNRNPC, FXR1, PDS5B, KIF4A, YAP1,
NCOR1, KIAA1958, KIF23, RAD21, PNISR, PRC1, LMAN1, MARCHF6, KHDRBS1, GOLT1B, SYCP2, WBP11, KDM3A, XPO1, HMGB2, MTF2, PIAS2, ZFR, KLHL24, MAP4K5, RHEB, NCAPG2, SRSF11, ZFAND6, IFRD1,
TBC1D23, ASPM, WDR45B, GAS2L3, CANX, CDK19, NUP54, AP2B1, RICTOR, NKTR, PRR11, STARD4, TRPC4AP, MORF4L2, PLEKHB2, TUBA1B, TENT2, FUS, INSIG1, NAMPT, DYRK1A, WDR48, HSPA5, BCLAF1, CCNB1
